ifenprodil
Homo sapiens, DSigDB

Evidence: expression signature from Connectivity Map microarrays

Down in HL60 cells (2):
COPA, RAD23B

Down in PC3 cells (27):
ARHGAP5, CLASP2, COX15, CPT2, DHX57, DZIP3, EEF1E1, EML4, GGCX, KCTD12, KIF3C, MPZL2, MTF2, POLQ, PRMT2, PRUNE1, PTHLH, QKI, RPL17, RPL17-C18orf32, SGCB, SNORD58A, SNORD58B, SNORD58C, SRSF10,
TBCCD1, U2SURP

Up in PC3 cells (8):
- BTF3P11 (basic transcription factor 3 pseudogene 11)
- FBXW10B (F-box and WD repeat domain containing 10B)
- ZFHX3 (zinc finger homeobox 3)
- FYB1 (FYN binding protein 1)
- HMGB1P17 (high mobility group box 1 pseudogene 17)
- SIGLEC8 (sialic acid binding Ig like lectin 8)
- LILRB4 (leukocyte immunoglobulin like receptor B4)
- SEMA6A (semaphorin 6A)
